Organism: Homo sapiens
Source: Harmonizome dataset LINCS L1000 CMAP CRISPR Knockout Consensus Signatures
Set type: gene perturbation
Association: gene-gene associations by differential expression of gene A following perturbation of gene B
Measurement: gene expression by L1000 assay

Increased expression (250):
IFI27, MT1E, CFH, CLU, GPX2, MT1X, C1QB, CFB, ADIRF, TM4SF1, CXCL12, MT1G, AKAP12, HMGCS1, TSPAN8, CCL8, MX1, HLA-DPA1, FKBP11, CHP1, FXYD3, ASPN, SERPING1, IFI6, ISG20,
RNASE1, MRPS30, ISG15, PDGFRL, XAF1, PTGS2, MT1F, C1QA, C1S, FST, MT1H, CXCL13, LAMA2, C1R, ST3GAL5, CXCL14, IFI35, TMEM176B, PSMB8, NPY1R, IKZF1, TXNDC9, MT1HL1, NUPR1, CCND2,
LY96, CDKN1A, ICAM2, PLK2, COL14A1, CD320, CD163, FKBP1B, OAS1, TRIM22, TMEM176A, CHN2, AZGP1, PSMB9, DCN, HSD17B2, RND3, IGFBP5, LCN2, NRN1, H2BC5, MFAP5, GZMB, SPINK1, FIS1,
UBE2L6, TFF3, RRAGD, TGIF1, HLA-DRA, PTPRN2, GOLGA8A, ELN, FCGR3B, SFRP4, IFITM2, AKR1B1, RGL1, AEBP1, GREM1, SLC2A10, KLF2, LGALS3BP, ASS1, SGCE, TAC1, S100A9, SMS, CCN2, CXCL11,
RHOD, RHOB, CXCL10, CPVL, CEP15, PCDH17, MAPK13, C2, IFIT1, TPBG, CILP, MT2A, RSAD2, DACT1, IER5, CHST12, CELF2, COMP, GLUL, PRF1, HEPH, AKR1C3, ZBED2, TAGLN, ALOX5,
IFITM1, PHLDA1, HSD17B6, LEF1, SGCB, CCL19, AKR1C1, NDUFV1, PLSCR1, IL2RB, IFIT3, CEACAM6, RUNX1, SASH1, CXCL9, ETV5, PCDH9, CCL4, FGF13, IFI30, GZMA, MT1M, CD38, DHDDS, CST3,
FBLN5, IL1R1, IFI44L, OAS2, TAP1, UBA7, GPNMB, CHMP4A, DHRS2, HCP5, CYB5R1, MS4A4A, REG1A, ANPEP, CRISPLD2, OSBPL1A, TST, NPY, CISH, COQ8A, PDGFRA, OLFML2B, H2BC12, H2AC8, ECM1,
COMMD4, DIPK1A, ENOPH1, POP7, FKBP14, ETS2, RNF13, TESC, BIK, BGN, TMEM147, IP6K2, UQCRC1, ABAT, SIGLEC1, UTP11, FUT8, ABHD4, SMAD3, ALDH1A3, FGL2, OMD, CLEC3B, KCNE4, MDFIC,
CENPX, REXO2, IRF7, SPARCL1, SFN, MTERF3, H2AC25, RRAGC, FCGR2B, GSTZ1, PARP12, NAV3, RFK, MSRB2, RTP4, SELPLG, VAMP5, LMO3, SMAD7, DDR2, AGAP1, TSPAN14, RDH14, SPATS2L, MRPL46,
PLA2G2A, CXCL1, MAP1A, PIR, HMOX1, POU2AF1, EVA1B, KRAS, CCL13, UPP1, CCNA2, LAMB2, STARD13, COX7A1, GCA, TSPO, S100A4, COMT, COL16A1, SDC3, HERC5, SLA, TMEM70, KLHL21, MMP3

Decreased expression (248):
NVL, GNAS, PRPF4, PRKCA, ARNT2, SLC39A8, SCGB2A1, PRR7, PRAME, SCGB1A1, PITX1, TACSTD2, RAD23B, DEFB1, CA12, KCTD12, CELSR1, GRB14, DEGS1, CNPY3, SLC6A8, RETREG1, KRT13, ATAD2, COL4A5,
SLC3A1, L1CAM, GAL, CKAP4, SLC22A4, TFPI2, NPR3, ESR1, ZNF185, RELB, TBC1D31, PRSS21, CHKB, SORL1, PLEKHA5, CENPE, TTC3, CDC42, CETN2, CAPZB, AQP3, LMNB1, ZNF331, GRB7, PBX1,
EMX2, PDZK1, WASHC4, IMPA2, ADORA2B, COL4A6, NELL2, ST3GAL6, SCNN1A, PLK1, ATP1A1, NR4A2, PAPSS2, MS4A3, ABCG2, PITX3, SCGB1D2, NUDT21, UXT, PRKDC, NRGN, DENND1B, SET, TAF15, BBOX1,
SRC, DENND5A, CD40, TMEM45A, CARMIL1, HS2ST1, CSTA, MREG, COG7, MEIS1, CHIT1, FBP1, PAEP, PJA2, TFF1, GANAB, SRGN, PLEKHA1, CALML5, SPAG6, MAP7, SLC47A1, ANKS1B, FHOD3, CPS1,
RFTN1, FBXO28, LGALS2, MAN2A1, SSX2IP, MS4A1, MEX3D, NSDHL, ZNF395, FAM120A, TUBA1A, DSP, ZNF83, MAP2K6, RGS10, DLST, CCDC198, MNS1, LTA4H, TDP2, TBL1X, NLRP2, EFNA5, WT1, FLNA,
ORC1, SINHCAF, SEPTIN9, PHIP, CST6, SLC2A5, TLCD3A, AHNAK2, CHD9, MAP3K5, MAL, ANP32A, WDR26, DSC2, EIF4B, ODAM, USP9Y, LCP1, ATP6V0A4, TAL1, COL6A1, LAPTM4B, CX3CL1, ERBB4, E2F2,
PCK1, EEF1A2, ZNF750, GDI2, H2AZ2, ALDH5A1, CRYBG1, CHERP, GATA2, PRMT1, SVIL, MUC16, EEF2, PPP2R3A, CAMK2N1, ADGRG6, CA2, IVNS1ABP, RBM38, IL1RN, DIRAS3, KCNN2, DERL1, DSG1, EIF3E,
IGSF3, GYPA, CSDE1, DNAJC7, LGALS13, SLC2A1, KRT6A, MLF1, POLE3, CX3CR1, BRINP3, HMGN1, MATR3, INAVA, ASAP1, CAPRIN1, LITAF, MATN2, GRAMD1C, S100A2, SERBP1, COL7A1, SIX2, KRT1, MED14,
CHST1, DEPDC1, P3H2, RIPK4, FOXG1, IL11, RNASE2, MFSD12, SRP72, GINS1, ZHX2, SOX12, PAPPA, JUND, SMC2, NUCKS1, EDNRA, DSC1, SALL1, MICAL3, PFKP, GABRE, DRC8, TMEM158, SDC4,
DZANK1, DST, TSC22D1, ZNF804A, SFTPA2, ABR, RNF11, ITGA3, MRPL36, DPP4, NKX3-1, AMMECR1, KAT7, TNFSF10, HSD11B2, HAPLN1, MUC5B, CTPS2, LAMB1, COL8A1, CEP192, ITGB3, XPO7

Set: ATP5F1D
ATP synthase F1 subunit delta (NCBI Entrez Gene Database, 513)
Link: https://ncbi.nlm.nih.gov/gene/513
